# UTS2

Organism: Homo sapiens
Source: Harmonizome dataset LINCS L1000 CMAP CRISPR Knockout Consensus Signatures
Set type: gene perturbation
Association: gene-gene associations by differential expression of gene A following perturbation of gene B
Measurement: gene expression by L1000 assay

urotensin 2. This gene encodes a mature peptide that is an active cyclic heptapeptide absolutely conserved from lamprey to human. The active peptide acts as a vasoconstrictor and is expressed only in brain tissue. Despite the gene family name similarity, this gene is not homologous to urocortin, a member of the sauvagine/corticotropin-releasing factor/urotensin I family. Most of the proprotein is cleaved to make the mature peptide. Transcript variants encoding different preproprotein isoforms have been described for this gene. [provided by RefSeq, Jul 2008] (NCBI Entrez Gene Database, 10911)

Increased expression (250):
GAPDH, SIRT3, CHKB, DLK1, JCHAIN, IGFBP2, ANO10, H1-0, PCP4, DAZAP2, H2AC25, SELENOP, LCN2, HBB, PLBD1, TUBA1A, CD9, ANXA6, OLFM4, ESD, DPYSL3, CETN2, ID1, MPP1, ADD3,
TM9SF3, SV2A, NCAM1, MAP2K6, ECI2, HPF1, ACP3, H1-10, UBE2E3, RAD23B, UQCRC1, POLG2, FAM171A1, PGD, IGFBP5, DCXR, TUBB2A, ID4, CD200, SSBP2, CLCA1, KIFAP3, PCYOX1L, CAPNS1, FEZ1,
RPS5, SNCA, DEFB1, MLF1, ARL3, GSTA4, PRMT1, TARP, GGH, FOXG1, GCA, TSPAN7, SKIC8, SPTSSA, CYBRD1, RNF167, STEAP1, B3GNT1, GPM6A, NIPSNAP1, S100A7, EIF2AK2, UBL3, SLC4A1, SLC25A12,
PBX3, GLO1, MYCL, NMU, MAL, SCNN1A, UQCRC2, GSTT1, COX15, GATD3, THYN1, PDIA3, DDOST, PEX2, IFITM1, IMPDH2, IL10RB, CD74, PCLO, TSC22D1, DNAJC12, DET1, PDCD4, NDFIP1, TMED9,
SELL, ATP5F1C, IDH2, ACAT2, SKP1, AKT3, ADH5, CCNA2, C1RL, ROBO1, TCTN3, PRKCA, SORD, SPARC, APOBEC3B, NDRG3, ARRB2, GLOD4, XIC, UGP2, RCAN1, NDUFA10, RNF43, SLC26A3, IL2RG,
PCTP, CDH1, PADI2, SESN1, BCAS3, ACTB, TMEM231, RCN2, FAR2, OAZ1, NRN1, GYPC, FABP7, ACP6, COPS4, PCCA, IFT52, KYAT3, KYNU, EXTL2, LAGE3, PRKAG1, MBOAT2, TMEM187, HMGCL,
ASH2L, GSTP1, IFITM3, ZDHHC4, SULT1B1, FTO, HAX1, KLRB1, LRRC17, FGGY, IGBP1, ICAM3, C5AR1, PSMD10, RBMX, CEACAM7, ACP5, SLC5A6, TMEM38B, CCNB1IP1, ACOT7, ATP10B, MDH1, GABARAPL2, DIRAS3,
CCNG1, ITM2C, UCHL1, PHB2, LANCL1, CYFIP1, STON1, TUBB2B, CS, RNF5, DLX2, RPA3, PSRC1, ALDH2, HLA-DRA, CUL4B, PRKRA, ATP5F1B, FABP1, AQP9, EFNB3, EMD, CRYL1, SUCLG1, NUSAP1,
TCFL5, TRMT5, SOX9, HDHD3, BIRC5, ATRAID, ADH1C, COL4A5, GNAS, ALDH5A1, FNTA, NCF2, IL27RA, NPRL2, TMEM14B, ID3, FLOT2, MAGEA12, WFDC2, POLE2, DALRD3, PPP2R5C, MAGEA3, CAPZB, IFT46,
ARHGEF9, MXI1, DLEU1, BLVRB, ADPRM, ARID4A, MSMO1, TSPAN31, CXCL12, NQO1, CDC123, EREG, RMDN1, PFKL, IFITM2, MAGED1, KLHDC3, PPP3CA, GDI2, CNOT8, PTPRZ1, HSDL2, IL2RB, RPL29, HAT1

Decreased expression (250):
SCGB2A2 TIMM22 HSPA1A PLAAT3 PDZK1 MGLL SCGB1D2 NNMT LIMCH1 IFI27 CRYAB LAMB1 C3 HSPB8 DNMT3A FNDC3B LSM5 AMIGO2 PFKFB3 PODXL SLC38A1 WSB1 CXCL14 MTCL1 CUX1
ADGRF5 PXDN NRCAM ARHGAP29 MAST4 TIMP3 ASS1 GOLGA8A DKFZP586I1420 PMP22 ARMCX3 DPP4 RET TNFAIP6 SCGB2A1 DDX21 INSR SERPING1 CRIM1 SLC20A1 ITPR3 DDX3Y ADGRG2 TENT5A CGA
TSPAN13 GNG11 MET MAP7 MCAM TSC22D2 BRD2 IER5 FHL2 LRP8 ENPEP SLC35D1 PPFIA1 BST2 MCM2 KDM5D PNN DUSP5 ABLIM1 LPCAT1 OSBPL10 PHIP PLXNC1 RGS5 NOTCH2NLA
BRD4 AHNAK2 MORC4 PPP1R16B CCDC86 LY6E KIAA0930 CYP26B1 RABGGTB SPON2 GBP1 KRT17 FNBP1L PLEKHM1 TMCC1 STX3 ZNF83 OGFRL1 PDE10A OSBPL3 SLC75A1 SCAF4 ACTN4 UCP2 DOCK9
RND3 IGF2R SIK1 DMTF1 RSAD2 PTGER4 GPNMB PLK2 CXCL9 ZC3HAV1 ZBTB35 EEF1A2 IPO13 CNTN1 PNISR ST3GAL1 MEG3 DST SAFB2 KANK1 ESF1 PRRC2C SLCO3A1 TBC1D9 MFAP5
IFI16 DNAJC2 KRT7 DNMT1 IGHMBP2 COL10A1 SLC7A5 NPY1R IGF2BP3 PARP12 ZNF12 PFDN4 PCDH17 AXL JMJD6 NEFH FABP4 PLXNA1 GPX3 HSPH1 NOP56 RRAGC RBM25 DDAH1 DAB2
IFIT3 KIF1A AQP3 PPP1R1A GGT1 TFPI2 ZBTB20 PTPRM GLA CD40 ANKRD11 LXN RBM26 FADS3 CAV1 P2RX5 IFI44L FNBP4 TAGLN MSN G0S2 GATAD2A CDV3 SPINK2 THSD7A
RREB1 MTUS1 RBM34 JAK1 CSRP2 YTHDF1 CARD10 SLC39A6 ADCY9 COL4A2 IGF1R SETBP1 HEATR1 SQSTM1 IL6 RBMS1 DNAJA1 DYNLL1 TAX1BP1 HOMER3 LHFPL2 ADH1B U2SURP SLC30A1 SMAD7
ZNF721 PDLIM5 SNAPC1 MT1H SNRNP70 TAF9 FGD6 BCAR3 WWC1 SEMA6A HOMER1 LAMP5 NR2C1 TFF1 SUSD6 ZCCHC2 HSPA6 TAP1 CTSZ PTEN BICC1 TAF1D ASPA PUS7 TLE1
ASAP2 SLPI CKS2 CX3CR1 CAVIN1 SLC31A2 COMP EIF5B EZR NCOA3 AMOTL2 PROM1 TXNRD1 BASP1 TASOR2 MAMLD1 PCSK5 KDM5A GAREM1 EIF1AY RIN2 ACKR3 COL4A1 ABHD6 GADD45B

Link: https://ncbi.nlm.nih.gov/gene/10911
